Fumaric acid_NCI-H2122
Homo sapiens, Harmonizome dataset Tahoe Therapeutics Tahoe 100M Perturbation Atlas

Fumaric acid perturbation in NCI-H2122 cell line (Tahoe Therapeutics)

Set type: drug perturbation
Association: gene-drug perturbation associations by differential expression of gene following drug perturbation
Measurement: gene expression by RNA-seq

Increased expression (100):
NDRG1, ELL2, FAM13A, MMAB, AKAP12, NALF1, KCNMA1, GBE1, HNRNPA2B1, DST, TTC3, SPTBN1, ROBO2, HOOK2, KDM3A, STC1, PCBP2, SLC5A3, CNOT2, EFNA5, PGK1, NUP58, MMP1, MYH9, TRIO,
PSD3, WDFY3, MGAT5, EGFR, SLC6A6, DCBLD2, KLF7, SRRM2, SEPTIN9, SLC2A1, ZNF292, CDH13, NAMPT, HNRNPA1, UBE2O, PTMA, DNAJC5, RPL3, NCOR2, BDP1, UACA, ESYT2, HSPA5, NPTN, PLOD2,
ADAM9, EIF1, SEMA4B, CD55, ARPC2, GRB10, HNRNPU, SDK1, SLC25A37, XPO1, TMSB4X, KANSL1, GARS1, LAMA4, ANGPTL4, GNPDA1, NPAS2, ITGA5, VEGFA, MXD1, EEF2, PNISR, SON, GOLGA4, CACNA2D3,
NBAS, PLEC, ADARB1, AFDN, DLG1, KDM6A, UBAP2L, LIMCH1, FLNB, ZEB1, ZMIZ1, HSPA9, KRT8, HSP90AB1, INSIG2, DTNA, FXR1, PFKFB3, SMAD3, YTHDC1, CRIM1, NRG1, PDCD6IP, ZBTB20, TPM3

Decreased expression (100):
- GAPDH (glyceraldehyde-3-phosphate dehydrogenase)
- MYO1E (myosin IE)
- FTL (ferritin light chain)
- ANXA2 (annexin A2)
- NCOA3 (nuclear receptor coactivator 3)
- YWHAZ (tyrosine 3-monooxygenase/tryptophan 5-monooxygenase activation protein zeta)
- IFIT2 (interferon induced protein with tetratricopeptide repeats 2)
- ANXA1 (annexin A1)
- S100A9 (S100 calcium binding protein A9)
- SAMD4A (sterile alpha motif domain containing 4A)
- PTPN12 (protein tyrosine phosphatase non-receptor type 12)
- ASH1L (ASH1 like histone lysine methyltransferase)
- ITGA2 (integrin subunit alpha 2)
- S100A10 (S100 calcium binding protein A10)
- PABPC1 (poly(A) binding protein cytoplasmic 1)
- VIM (vimentin)
- CYP1B1 (cytochrome P450 family 1 subfamily B member 1)
- MAGI2 (membrane associated guanylate kinase, WW and PDZ domain containing 2)
- KRT17 (keratin 17)
- ATOSA (atos homolog A)
- LMO7 (LIM domain 7)
- EPSTI1 (epithelial stromal interaction 1)
- UBE2H (ubiquitin conjugating enzyme E2 H)
- ATP2C2 (ATPase secretory pathway Ca2+ transporting 2)
- KYNU (kynureninase)
- PAFAH1B1 (platelet activating factor acetylhydrolase 1b regulatory subunit 1)
- DDX60 (DExD/H-box helicase 60)
- SLMAP (sarcolemma associated protein)
- INPP4B (inositol polyphosphate-4-phosphatase type II B)
- TMEM123 (transmembrane protein 123)
- SYNE2 (spectrin repeat containing nuclear envelope protein 2)
- ERBIN (erbb2 interacting protein)
- PRRC2C (proline rich coiled-coil 2C)
- ZFAND3 (zinc finger AN1-type containing 3)
- TXNIP (thioredoxin interacting protein)
- HSP90B1 (heat shock protein 90 beta family member 1)
- ANTXR2 (ANTXR cell adhesion molecule 2)
- UBAP1 (ubiquitin associated protein 1)
- SRPK2 (SRSF protein kinase 2)
- MAST4 (microtubule associated serine/threonine kinase family member 4)
- PERP (p53 apoptosis effector related to PMP22)
- ZNF609 (zinc finger protein 609)
- INTS6 (integrator complex subunit 6)
- YWHAB (tyrosine 3-monooxygenase/tryptophan 5-monooxygenase activation protein beta)
- SEC31A (SEC31 homolog A, COPII component)
- MKLN1 (muskelin 1)
- ATP2B1 (ATPase plasma membrane Ca2+ transporting 1)
- BAZ2A (bromodomain adjacent to zinc finger domain 2A)
- RPS11 (ribosomal protein S11)
- PARD3 (par-3 family cell polarity regulator)
- CXCL8 (C-X-C motif chemokine ligand 8)
- CYTH1 (cytohesin 1)
- CCNI (cyclin I)
- SPATS2 (spermatogenesis associated serine rich 2)
- STAU1 (staufen double-stranded RNA binding protein 1)
- ANKRD12 (ankyrin repeat domain 12)
- PITPNC1 (phosphatidylinositol transfer protein cytoplasmic 1)
- CCDC6 (coiled-coil domain containing 6)
- GDF15 (growth differentiation factor 15)
- ARIH1 (ariadne RBR E3 ubiquitin protein ligase 1)
- RAB11FIP1 (RAB11 family interacting protein 1)
- BRIP1 (BRCA1 interacting DNA helicase 1)
- RPS29 (ribosomal protein S29)
- TMOD3 (tropomodulin 3)
- CALM2 (calmodulin 2)
- GCC2 (GRIP and coiled-coil domain containing 2)
- P4HB (prolyl 4-hydroxylase subunit beta)
- PARP8 (poly(ADP-ribose) polymerase family member 8)
- RPS4X (ribosomal protein S4 X-linked)
- BTG1 (BTG anti-proliferation factor 1)
- WASL (WASP like actin nucleation promoting factor)
- FTH1 (ferritin heavy chain 1)
- PKM (pyruvate kinase M1/2)
- PLAUR (plasminogen activator, urokinase receptor)
- ZNF217 (zinc finger protein 217)
- XRCC5 (X-ray repair cross complementing 5)
- FRYL (FRY like transcription coactivator)
- FBXL20 (F-box and leucine rich repeat protein 20)
- SEMA3C (semaphorin 3C)
- GPC6 (glypican 6)
- HUWE1 (HECT, UBA and WWE domain containing E3 ubiquitin protein ligase 1)
- PDIA3 (protein disulfide isomerase family A member 3)
- ABTB2 (ankyrin repeat and BTB domain containing 2)
- LAMB1 (laminin subunit beta 1)
- NCOA2 (nuclear receptor coactivator 2)
- PHF21A (PHD finger protein 21A)
- CTNNA1 (catenin alpha 1)
- SERPINA1 (serpin family A member 1)
- TAOK3 (TAO kinase 3)
- YAP1 (Yes1 associated transcriptional regulator)
- PPP1R12A (protein phosphatase 1 regulatory subunit 12A)
- MYO6 (myosin VI)
- BAZ1A (bromodomain adjacent to zinc finger domain 1A)
- CPEB4 (cytoplasmic polyadenylation element binding protein 4)
- EMP1 (epithelial membrane protein 1)
- IFIT3 (interferon induced protein with tetratricopeptide repeats 3)
- CD44 (CD44 molecule (IN blood group))
- EPB41L5 (erythrocyte membrane protein band 4.1 like 5)
- DNAJC2 (DnaJ heat shock protein family (Hsp40) member C2)
- SRP54 (signal recognition particle 54)
